Organism: Homo sapiens
Source: Harmonizome dataset LINCS L1000 CMAP Chemical Perturbation Consensus Signatures
Set type: small molecule perturbation
Association: gene-small molecule associations by differential expression of gene following small molecule perturbation
Measurement: gene expression by L1000 assay

Increased expression (1):
TRAPPC6A

Decreased expression (2):
GSTZ1, CDC42

Gene list: nifuroxazide
